Organism: Rattus norvegicus
Source: Enrichr library DrugMatrix
Set type: genes differentially expressed in rat or human cells and tissues after a compound
Resource: https://ntp.niehs.nih.gov/drugmatrix/

Up-regulated or higher (324):
A2m, Abhd14b, Acads, Acp2, Acp6, Acss2, Adamtsl4, Adh1c, Adtrp, Agxt2, Aif1, Akr1a1, Akr7a3, Alad, Alas1, Alb, Ang, Ankrd46, Apcs, Apoa2, Apoc1, Arf4, Arg1, Arl8b, As3mt,
Atp5f1c, Atp5mc2, Atp5mf, Atp5po, Atp6ap2, Atp6v1f, Avpr1a, Azgp1, Babam2, Bcap31, Bckdhb, Bola1, Bri3, Bsg, Btf3, C1qb, C2, C3, C4bpb, C9, Ca3, Ca5a, Ccdc47, Ccl6, Cct2,
Ccz1, Cd74, Cdh1, Cdo1, Ces1c, Cfap20, Churc1, Cib1, Cldn3, Clk4, Cnn3, Comt, Cox18, Cox19, Cox5a, Cp, Cr1l, Cstb, Ctsh, Ctsl, Cuta, Cxcl1, Cyb5a, Cycs, Cyp17a1,
Cyp1a2, Cyp2c22, Cyp2c6, Cyp2e1, Cyp4f6, Cyp51, Cyp7a1, Degs1, Dgat2, Dhx16, Uox, Dpagt1, Dsp, Dynll1, Eef1g, Eif2s2, Eif3g, Eif4a1, Eif4ebp1, Emc2, Emc3, Ephx1, Erlin1, Esd, Etfb,
F10, Fabp1, Fads2, Fbh1, Fbxw5, Fcgrt, Fdft1, Fkbp1a, Fmo1, Fmo5, Fth1, Gabarap, Gamt, Gc, Gchfr, Gck, Gclm, Glyatl2, Gnpnat1, Gspt1, Gsta2, Gsta3, Gstt1, Gys2, Hacl1,
Havcr1, Herpud1, Higd2a, Hmgb1, Hmgcr, Hmgn1, Hp, Hprt1, Hsbp1, Hsd17b2, Hspa8, Hspb8, Hspe1, Icam1, Idi1, Il6r, Immt, Itih3, Itih4, Itpa, Ivns1abp, Jade1, Jagn1, Kdelr1, Kdelr2,
Klkb1, Kti12, Lamtor1, Lamtor2, Lamtor3, Lamtor4, Lcat, Lipc, Lmbrd1, LOC120101643, Lrpprc, Lss, Manbal, Manf, Mat1a, Mcee, Mgat4b, Mgmt, Minpp1, Mpnd, Mrpl17, Mrpl30, Mrpl32, Mrps16, Mrps35,
Msmo1, Msrb1, Mtarc2, Mtss1, Mvd, Mvk, Myadm, Myd88, Myh9, Naxd, Ndufa3, Ndufa5, Ndufb10, Ndufb7, Nedd4, Nifk, Nipsnap1, Nipsnap3a, Nit2, Nme2, Nr0b2, Nr1i2, Nrbp2, Nsun2, Nudt21,
Nupr1, Orm1, Osbpl9, Ostf1, Oxa1l, Pcbp1, Pdia5, Pdlim1, Pemt, Pfkfb1, Pgam1, Pgcka1, Pkp2, Plau, Plbd2, Plpbp, Pmpca, Pold4, Polg2, Polr2i, Pon1, Pon2, Ppif, Prdx2, Prdx4,
Prelid1, Prkd3, Proc, Psma2, Psmc2, Psme4, Pttg1ip, Pxmp2, Pxmp4, Rab29, Rack1, Rad23b, Rapgef4, Rarres2, Rbis, Rbm25l1, Rbm8a, Rbp1, Rdh11, RGD1561181, RGD1564906, RGD1565157, Rnf130, Rnf139, Rpl10,
Rpl10a, Rpl18, Rpl23, Rpl39, Rpl6, Rps15, Rps19, Rps3a, Rps6, Rps8, RT1-Da, Rtcb, Sar1b, Sc5d, Scarb1, Sdc2, Selenow, Serp1, Serpina10, Serpina3m, Serpina3n, Serping1, Slc22a1, Slc22a18, Slc25a33,
Slc38a3, Slc66a2, Slco2b1, Snrnp25, Snrpel1, Snw1, Sod1, Sparc, Spp2, Sptbn1, Sqor, Srm, Stap2, Stard10, Stat2, Stradb, Sts, Sub1, Sult1a1, Sult2a1, Tcp1, Timm13, Tmed10, Tmem150a, Tmem176a,
Tmem205, Tmem218, Tmem97, Tmub1, Tnfrsf1a, Tpt1, Trap1, Tsku, Tst, Ubl4a, Ufsp2, Ugp2, Upb1, Uqcrh, Urah, Use1, Usp2, Vkorc1, Vtn, Wdr12, Wfdc2, Xirp1, Xylb, Zfp354a

Down-regulated or lower (276):
Abcb11, Abcc6, Abtb2, Acaa2, Acadm, Acat1, Acly, Acox2, Acsl1, Acsl5, Adi1, Adipor2, Adora3, Adra1b, Adra2b, Ahcy, Aifm1, Akr1c14, Akr1d1, Aldh3a2, Aldh6a1, Ankrd13c, Anp32a, Apoa1, Apoa5,
Apoe, Arap1, Arf5, Arhgap8, Arhgef19, Asic3, Atp5f1a, Atp5mc3, Atp5pb, Baat, Banf1, Bkgd, Brd2, C13h1orf115, C1s, C4bpa, C8b, Canx, Capn15, Cd63, Cdc50a, Cebpa, Cept1, CES5, Cfi,
Chpt1, Chst10, Clec4f, Clpx, Cmbl, Cope, Cpb2, Cpd, Cpeb4, Cpq, Cpt1a, Crem, Crot, Csad, Csrp1, Cth, Ctsc, Cxcl12, Cxxc5, Cyp2a2, Cyp2c11, Cyp3a18, Cyp3a23-3a1, Cyp8b1, Dapk1,
Dcxr, Ddc, Ddx6, Decr1, Depp1, Desi2, Dnajc3, Dnase1l3, Dram2, Dusp2, Echs1, Eef1b2, Eif5, Ephx2, Faap24, Fabp7, Fads1, Fahd2a, Fasn, Fbxo9, Fetub, Fgb, Ftcd, Fzd5, G0s2,
G6pc1, Galnt11, Gbe1, Gckr, Ghdc, Gk, Gldc, Glod5, Gstt3, Gucy1b2, H1f0, Hadh, Hal, Hand1, Hao2, Hectd1, Hhex, Hmga2, Hnrnpk, Hnrnpm, Hrg, Hsd17b10, Hsd17b6, Hspa5, Ibsp,
Id2, Ier2, Inhbe, Insig2, Irf2bpl, Isca2, Katnbl1, Kcna2, Khk, Kmt2b, Kynu, Lage3, Lamp2, Ldha, Ldhal1, Lhfpl3, Lman1, Mal2, Map2k5, Map4k3, Mbd3, Mbl1, Me1, Mgat3, Mpc1,
Mrfap1, Mrpl15, Mrps23, Mrps5, Mxd4, Ndufb8, Nlgn2, Npc2, Npm1, Nr1h3, Nr1h4, Nrep, Nsdhl, Nt5e, Oaf, Osgin1, Otc, P4hb, Pabir1, Park7, Pbld1, Pccb, Pck1, Pcmtd2, Pdia3,
Pdia4, Pecr, Perp, Pex19, Pfdn1, Pfdn5, Pgap6, Pgk1, Pgrmc1, Pgrmc2, Phb2, Pigr, Pklr, Pld2, Plg, Plpp3, Pmvk, Pnrc1, Ppm1f, Ppp1r3c, Prdx1, Prodh2, Prph, Prpsap2, Psmb7,
Psmd2, Pts, Pyroxd2, Rab11b, Rab17, Rab5if, Rai14, Rdh16, Retsat, Rida, Rmnd5a, Rpl12, Rpl32, Rps11, Rps17, Rpsa, Rrp7a, Sars1, Scn4a, Scp2, Sdf2l1, Sdhb, Sec22b, Selenof, Selenop,
Serpina3c, Serpind1, Serpini2, Sert1, Sf3b2, Shfl, Sigmar1, Slc16a1, Slc25a25, Slc25a30, Slc27a2, Slc31a2, Slc6a18, Slc7a7, Slc7a9, Slpi, Smad5, Spcs3, Spon2, Srrm2, Srsf5, St3gal6, Stac3, SULT1C1, Sult1e1,
Sumo3, Tacr1, Taldo1, Tars1, Timm10, Tmbim6, Tmed2, Tmem14c, Tob2, Tsc22d1, Tubb4b, Txn1, Txnip, Ubl3, Ubqln4, Ugt2b15, Usf2, Usp18, Vdac2, Vegfa, Vmp1, Vps51, Vrk3, Wbp1l, Zfp36l1,
Znrf1

Set: Thioguanine-24 mg/kg in Corn Oil-Rat-Liver-0.25d
